# ANXA2

Organism: Homo sapiens
Source: CM4AI KOLF21J CRISPRi Gene Perturbation Atlas, Harmonizome

Up-regulated genes (270):
FNDC8 NLRP9 CFHR3 F2RL2 ANOS1 DHRS2 SLC12A6 IL1A CHTF8 SIGLEC15 OIT3 CPN2 POMT2 MGMT PRIM2 CCR6 TNFRSF6B CCDC197 PTCD3 ZNF675 LMOD3 ECHS1 CES1 MS4A8 TINAG
VMAC MAS1 KCNC2 MTTP ZNF292 MUC1 LAMP3 PPP1R3A LST1 CHRNA1 TACR2 SLX1B AMACR IRF5 TEKTL1 SLC27A3 CCR9 ITGBL1 FAM240A TAF6 EPGN TMPRSS6 FGF13 EDAR TMEM217
AHCY KANTR SLC18A1 LMNB1 GATA3 ITGA11 STX7 IRX4 NRGN S100B LYZ TGM4 ZNF615 CCDC61 IL1B GBP6 MPO DLK2 OR56B1 LIMS2 MAP2K1 RAET1E GATA4 H1-6 CLDN34
DNAAF19 DDC CRYGB RBP4 FZD4 FAIM2 PLIN1 RHEX S100A7 ROS1 DLL4 MAG MYH13 FAM168B PROZ CSTA OR2A42 LOX MYO1A EFCAB14 RTL1 CASQ1 CCDC152 PCDHB10 CGAS
LRRC32 GABRR3 TRIB1 CCNI RP1 CYB561D1 TBPL2 OR14A16 AVP PKP1 C11orf42 S100A14 RAB7A AGBL4 ZBED8L KIAA1755 PI4K2A BTBD19 MEAF6 TPPP2 ZNF132 ABCC12 HNRNPL OR2A14 C20orf144
AADACL4 CYC1 OR5A2 DPRX PRTN3 HRAS LRRC73 VTN UGT2A1 XCL1 CNGB1 ASGR2 SLC25A2 LCT ALDH1L1 FGD2 STOML1 TEX26 EXTL3 WNT9B ADGRG7 SLC22A6 ZNF224 TSSK6 CIMIP7
PLEKHA6 KCNE2 SLC38A8 TCEA3 C6orf58 RACK1 MDFIC2 LBX2 ARRDC5 EGR3 SEC61A1 ZCCHC7 AGBL1 FRMD7 DMAC2 TPTE SLCO1C1 HTR3E TMEM237 BOLA2 UMOD CCL3L3 LSP1 HTR4 ATP10B
ANKRD30B CTC1 BIN2 DAPP1 GADD45A HSPB1 ZNF705A PGLYRP1 LVRN NPY2R DMP1 NIPAL4 TMEM275 SLC22A16 ICAM5 METTL26 QRFP XRCC2 OR14A2 NYX AQP6 RTN2 STING1 SOAT2 MBP
GCNT3 HYAL4 HCRTR1 CPB2 CLDN16 KCNJ8 MEF2A ZNF471 ZNF503 HIC1 PLEKHG5 FBXL20 AVPR1A CNTLN CASTOR2 GCFC2 MIA KIF19 COX4I2 C8orf74 PTGER1 EPPIN SEL1L C11orf97 TBC1D26
NLGN3 NPAS4 AWAT2 TSPAN8 TAS2R43 DGKQ NMUR2 PDAP1 NFILZ TRIM15 KLK15 DEFB131B C22orf42 PRDM4 TSPO2 PDCL C13orf46 SLTM KCNJ15 NWD1 LDLRAD2 ANKRD22 KRT15 IFNAR2 CDH22
TMEM9B RFX6 METTL17 PGM5 SPANXC CDK2AP2 PI16 TLE6 P4HTM BHLHA9 NUP98 MLX WDR93 PPDPFL TMEM184A DYNLRB1 USP48 SOSTDC1 SPATA4 ZNF831
